Organism: Homo sapiens
Source: Harmonizome dataset NIBR DRUG-seq U2OS MoA Box Gene Expression Profiles
Set type: drug perturbation
Association: gene-drug perturbation associations by differential expression of gene following drug perturbation
Measurement: gene expression by RNA-seq

Increased expression (19):
- PGP (phosphoglycolate phosphatase)
- RPS9 (ribosomal protein S9)
- CDC20 (cell division cycle 20)
- S100A11 (S100 calcium binding protein A11)
- LGALS1 (galectin 1)
- UBC (ubiquitin C)
- NDUFA11 (NADH:ubiquinone oxidoreductase subunit A11)
- DDTL (D-dopachrome tautomerase like)
- FBL (fibrillarin rRNA 2'-O-methyltransferase)
- FAU (FAU ubiquitin like and ribosomal protein S30 fusion)
- NDUFB11 (NADH:ubiquinone oxidoreductase subunit B11)
- RPS16 (ribosomal protein S16)
- S100A6 (S100 calcium binding protein A6)
- ISG15 (ISG15 ubiquitin like modifier)
- C12orf57 (chromosome 12 open reading frame 57)
- RPS11 (ribosomal protein S11)
- RNF181 (ring finger protein 181)
- LSM7 (LSM7 homolog, U6 small nuclear RNA and mRNA degradation associated)
- TNNT1 (troponin T1, slow skeletal type)

Decreased expression (1):
CLPX

Gene set: BD-46-RY02_0.1uM
Dose=0.1uM, Indolophenanthridine, Dopamine D1 Agonists targeting DRD1 (Novartis, 58144)
Link: https://pubchem.ncbi.nlm.nih.gov/compound/58144
